CPC004 PC3 24H-bisacodyl-10.0
Homo sapiens, Enrichr library LINCS L1000 Chem Pert

Set type: genes differentially expressed after treatment with a drug or compound
Resource: https://clue.io/

Up-regulated or higher (28):
ANKRD10 APOE ATP2B2 ATP2B3 CAPN10 CCND2 CEP104 CERS4 CHD8 DTNA EDA EI24 ELF5 GYG2 H2BC4 HAVCR1 HOMER2 LAP3 LONRF3 ODR4 P4HA2 PHKB PLXNA1 PNP PPP1R14B
RAD50 RFX1 TAF1A

Down-regulated or lower (7):
- AMACR (alpha-methylacyl-CoA racemase)
- CADM4 (cell adhesion molecule 4)
- BRCA2 (BRCA2 DNA repair associated)
- APOD (apolipoprotein D)
- ASGR2 (asialoglycoprotein receptor 2)
- APOC4 (apolipoprotein C4)
- CHD3 (chromodomain helicase DNA binding protein 3)
